Organism: Mus musculus
Source: Enrichr library HDSigDB Mouse 2021
Set type: gene signatures collected for Huntington's disease research
Resource: https://www.hdinhd.org/

Genes (12):
- Arc (activity regulated cytoskeletal-associated protein)
- Bcl2 (B cell leukemia/lymphoma 2)
- Drd1 (dopamine receptor D1)
- Drd2 (dopamine receptor D2)
- Drd5 (dopamine receptor D5)
- Eea1 (early endosome antigen 1)
- Gabra1 (gamma-aminobutyric acid type A receptor subunit alpha 1)
- Gabra2 (gamma-aminobutyric acid type A receptor subunit alpha 2)
- Grik1 (glutamate receptor, ionotropic, kainate 1)
- Grin1 (glutamate receptor, ionotropic, NMDA1 (zeta 1))
- Grin2b (glutamate receptor, ionotropic, NMDA2B (epsilon 2))
- Ptgs2 (prostaglandin-endoperoxide synthase 2)

Gene set: CA1 Overexpressed Genes Compared To CA3 Ginsberg PMID15861457
Study: PMID:15861457
